Gene list: CPC014 VCAP 24H-BRD-K68174511-10.0
Species: Homo sapiens
Database: Enrichr library LINCS L1000 Chem Pert
Set type: genes differentially expressed after treatment with a drug or compound
Resource: https://clue.io/

Up-regulated or higher (98):
AASS, ABCA5, ACAA2, ADAMTS8, ALDH1A2, ALDH1L1, ALG12, ALOX5AP, ANGEL2, AP2S1, ARHGAP12, ARHGAP19, ARHGAP22, ARHGEF10, ASMTL, ATOSB, ATP8A2, BICD2, BIRC3, C2CD5, CAD, CAPN10, CD40, CETN1, CLOCK,
COPZ1, CYP2R1, DOCK9, DPF2, DPYSL4, DTNA, EI24, EPS15, ETV2, FKBP1A, GFUS, GJB3, GNAT1, GUF1, HACL2, HAVCR1, HOMER2, ICAM2, ID4, IGHM, IL12A, IL15, IL16, ISG20L2, ITGB1BP1,
ITGB4, ITGB5, ITGB6, ITGBL1, KATNA1, KDM4A, KIAA0894, KIF17, MDN1, MPP3, MVB12B, NFE2L1, NFIB, NGB, NOX1, NR0B1, NR0B2, NR3C1, NRSN2, NRTN, NRXN2, OGFRL1, P2RY2, PDGFRL, PIGF,
PIGV, PLPP1, POLR2E, PPFIBP2, PPIA, PRKCI, PTPN21, RB1, RENBP, RPS16, SEC63, SHTN1, SIGLEC8, SOS2, TAOK2, TAX1BP1, TCF12, TM9SF1, TMPRSS3, TNFRSF11B, UCP3, XBP1, XK

Down-regulated or lower (117):
ATXN7L1 TMCO1 AGGF1 NALF2 CAPRIN1 ADRB2 ATP5MJ CIAO3 TIMM17B ABCD1 ATP9A NGRN BLK ANXA11 LSR CHST3 MAPKAPK2 BAD PLXND1 ASGR2 TARBP1 ADO KIF5C C9 LRRC41
CD4 JMJD6 DDR2 DOK4 ATP6V0A2 ASIC3 ESS2 CDK2 CEP83 NOL3 ESRRA SPTAN1 CD6 CES3 HNRNPL ARHGAP35 KIT ANKRD36BP2 TMEM259 AMZ2 FETUB AJAP1 NIBAN1 PGRMC1 HECW1
CHIC2 PSME1 RAB27A CSTF1 GUCY1A2 ABCF3 BABAM2 SRC ASH1L IDS PLXNA1 BCAT1 ADAMTS9 GZMH PRKACA FBN2 ZNF862 CASP3 CDSN C8A GAR1 DNAJC4 FOLH1 MYL9 SLC25A16
BTC EMC9 DAXX RETREG2 EVA1B DDX5 LYRM1 SIKE1 ZMYM2 BRCA2 C2CD2 CCND3 CIB2 GRB14 CRYZ BAHD1 ACTB YJU2 DUSP4 RECK AKAP10 ATP6V0C ZNF91 FKBP15 ADAM5
FRMD4B DHRS2 APOC4 DUSP3 CASP2 C19orf53 DTNB ATP7A GRK3 OXCT1 KIFBP EED AGTR2 CNTLN ABLIM1 CDC25A CNOT4
